Gene set: SLC38A6
Species: Homo sapiens
Database: Harmonizome dataset LINCS L1000 CMAP CRISPR Knockout Consensus Signatures
Description: solute carrier family 38, member 6.  (NCBI Entrez Gene Database, 145389)
Link: https://ncbi.nlm.nih.gov/gene/145389
Set type: gene perturbation
Association: gene-gene associations by differential expression of gene A following perturbation of gene B
Measurement: gene expression by L1000 assay

Increased expression (250):
MGLL, HOXC6, MAP7, RGCC, CA2, CXCL8, CD40, GREM1, ABLIM1, S100A8, EEF1A2, TFRC, IFI16, LAMP5, DDX21, DSG3, SERPINB5, PDZD2, COL15A1, SERPINB4, SDC2, HOPX, IKBKE, TFDP1, DLD,
SLC4A4, CCNA2, PITX1, ITGA6, KLF6, EMP1, BHLHE41, PTPN13, CCN2, NEAT1, DCPH1, DAXX, NFATC3, LY6D, HOXB7, DOCK9, POSTN, SGK1, G0S2, TFAP2C, EDN3, PALLD, TMT1A, NHERF1, CRK,
NLRP2, PTCH1, ALDH1A1, MCL1, WNT5A, PSD3, PRDX2, CANX, TCN1, TRPM4, GAS1, S100A7, LIMCH1, LIMA1, WLS, SCD5, SEPTIN8, EML4, SELENBP1, FGFR3, PLSCR4, SASH1, GOLGA8A, TFF3, LYZ,
FABP5, S100A9, ANXA1, KRT19, PNN, FABP4, DSC2, HNRNPA1, PCMTD2, CNTN1, RAB25, BRD7, NCK1, BCAR3, PTPRN2, OPHN1, AHNAK, TMEM204, CDH11, PXDN, WEE1, CLCA4, SLC38A1, MXRA5, HOXB2,
EIF6, NOLC1, MSL1, GATM, LMO2, CRISP3, MUC4, PBK, CTSC, HSPA9, GABRE, SERPINB3, RFTN1, ESRP1, PDGFRA, MSH2, DYNLL1, MAB21L2, LRIG1, TSPAN13, CALML5, CACNA1D, LY75, ADM, TBC1D9,
SLC1A1, ATF3, GRB7, MECOM, TRAM1, C3, ARID4A, ASAP1, MX1, VPS28, DNMT1, COL3A1, ANO10, TFF1, CCDC68, ESR1, FGFR1, HSPA8, RAPGEF5, GNG12, CENPE, GOLM1, TACSTD2, STAT6, SPRR1A,
GRAMD1C, PIGB, PEG3, MORC4, ARNT2, FBN1, ATG3, ZNF281, TSPAN1, GLOD4, CSRP2, NT5E, BAG1, CDS1, RHOBTB3, COL10A1, THBS4, SCP2, DDX3X, SVEP1, IL1R1, MYO6, SMC2, NUP85, TCF4,
GSTA1, ASPH, FILIP1L, SPRR3, DLAT, POLE2, RET, TWSG1, RBM3, KIF2A, CASP7, PCSK6, FCGBP, ANXA2, SPRY4, CHN1, SCAF11, PCSK5, KRT8, ARHGDIB, PRSS12, MYO1B, LGALS1, HSP90AA1, CDH3,
PPFIBP2, MYBL2, HNRNPF, GLTP, MCM2, HBB, CALML3, KLF4, HSPA1A, TMPRSS4, FADS3, MMP9, EXPH5, IMPA2, SRGN, FZD6, METAP2, AHCYL1, PCLAF, EZR, IGFBP4, LOXL2, ACYP1, ATP2C2, SPRR1B,
TCP1, FOXN3, RPS6KA2, SCAMP1, TP63, PLCE1, BMP7, SPON2, KRT15, RBM5, SRPX2, TXN, GLT8D2, RTN4, DUSP5, BLNK, EXOC5, AQP3, HSPA4, OLFML1, CBFB, PERP, DUSP10, NAE1, SMARCC2

Decreased expression (249):
GAPDH, PCP4, COCH, RNF167, SNX11, USP7, CNOT4, CLU, APOBEC3G, EIF1AY, SNCA, TMEM158, CDH2, CXCL13, ODC1, COG7, MMP7, EIF4E2, IGLL1, AKR1C3, CCL20, SIRT3, HACD1, KYNU, AOC1,
GALNT1, LAPTM4B, EPHX1, CSGALNACT1, FXYD1, SLCO4C1, NKX3-1, TPSAB1, IFI6, BAMBI, AKR1C1, CNN1, NPY, TIPRL, SSR4, CDC42EP3, ACP5, KCNMB1, PHACTR1, COL2A1, AKR1C2, CTH, SRD5A1, ORC4, GLS,
IGFBP2, RIPOR2, PRPF4, LDOC1, RPS5, JCHAIN, EREG, STK26, SEC24A, TNFRSF12A, WIF1, BCL2A1, AAMDC, GMPR, SORBS1, LGALS3, DRG1, NSL1, GRWD1, LGALS3BP, TRIP12, DNTT, ADGRA3, SAR1B, CFB,
KLF10, FXYD2, BCAS3, SLC22A3, KL, TARP, SFTPB, UCHL1, GSTO1, TIMM22, LPAR6, WASL, CD7, CRYM, SH3BGR, PRAME, RPL29, NDRG1, IDO1, INTS6, ID4, NKG7, GPX1, PLEKHB1, PFN2,
CD9, CRYAB, GPX3, HERC5, NIBAN1, SEC31A, AKAP8L, CCL5, GALNT14, GPM6B, MARCHF1, ZNF410, ACP3, VCAM1, TLR7, SLC15A2, IL13RA2, LTBP2, CRIPT, HPSE, ALOX5, CSF2RA, ALDH8A1, MICAL2, PELI2,
GCLC, STYXL1, ACOT9, PRTN3, IFITM1, PTK2, TRIB1, IFITM2, AQP1, MTMR2, EAF2, GLB1L2, PACSIN2, EIF3L, POLG2, TECR, PAAF1, FAM30A, LSP1, LGALS2, CKM, EIF5A, CAPN3, TSPAN7, DCUN1D4,
SNX6, ANKRD13C-DT, NPC2, CHIC2, RPL36, AGO3, XCL1, CLGN, CFP, AUTS2, ZMIZ2, FOXC1, BANF1, MSRB2, CREB3L2, LDLRAD4, LAGE3, SPEN, HMGN4, PIEZO2, ERBB4, LILRA2, UGCG, G3BP1, BCHE,
GPRC5B, RPL12, TRAPPC3, DIPK1A, HK1, WT1, FNTA, MRPL23, GNG5, YPEL1, TASL, KLK2, SCRG1, NAB1, TYW2, LTBR, CASP10, ASB9, ENC1, GRB2, LRRC17, GIMAP6, UQCR10, KLHDC10, PLN,
PSEN1, ACE2, PKIG, SELE, ANKRD27, IL6R, NFAT5, FKBP9, HAL, CST7, LTBP1, RBM34, COBLL1, POLR2F, METTL22, XPNPEP1, PDGFD, LSM2, MSRB1, CHKB, CCN3, MGST2, SOX10, RRAGD, WARS1,
LIN37, CCNI, PPP1R11, LST1, PUF60, GGPS1, UBFD1, GPC4, GNAO1, COL4A6, MAGT1, LDB3, KLK3, RCAN1, FABP1, H2BC5, RNF43, OXTR, GCA, LIF, POLR1D, PTH2R, KLK5, TMEM184C
